NEUROG3 OE MOUSE GSE3653 CREEDSID GENE 1664 DOWN
Mus musculus (genes given as human orthologs), ChEA3 benchmark signatures

Content: genes that go down after a single transcription factor is knocked out, knocked down or overexpressed (GEO study)

Genes (287):
ADH5, ADSS2, AHCY, AIMP1, ALDH9A1, AMD1, ANP32B, APOE, APRT, ASNS, ASNSD1, ATP5F1C, ATP5IF1, ATP5PB, BCCIP, BEX1, BEX4, BIRC5, BNIP3, BNIP3L, BUB1, C1QBP, CACYBP, CCNA2, CCNB1,
CCNB2, CCT4, CCT5, CCT6A, CCT7, CDC20, CDCA5, CDCA8, CDK1, CDT1, CENPW, CHCHD1, CKS1B, CKS2, CLTC, CNBP, CRABP2, CRIPTO, CSE1L, CSRP2, CYCS, CYP26A1, DBI, DDX1, DDX39A,
DEK, DHX15, DKC1, DNAJC9, DNMT3B, DPY30, EEF1B2, EEF1D, EEF1G, EIF2S1, EIF2S2, EIF3E, EIF3I, EIF4EBP1, EIF5A, EMB, EMG1, ERAS, ERH, EXOSC7, FAM162A, FAT1, FBL, FKBP3, GALK1,
GAPDH, GAR1, GARS1, GCSH, GDI2, GJA1, GLO1, GMNN, GNL3, GOT1, GPC3, GPX1, GYG1, H2AZ1, HAT1, HAUS1, HDAC6, HDGF, HINT1, HK2, HMBS, HMGB2, HMGCS1, HMGN1, HNRNPA0,
HNRNPA3, HNRNPF, HSP90AA1, HSPA8, HSPD1, HSPE1, ID3, IDI1, IGFBP2, IMPDH2, IPO5, IVNS1ABP, JPT2, KARS1, KIF20A, KIF22, KPNA2, KRT18, KRT8, LBR, LDHA, LGALS1, LIG1, LIN28A, LSM3,
LYAR, MAD2L1, MAGOH, MCM4, MCM5, MCM6, MCM7, MEST, METTL9, MKI67, MORF4L2, MRPL12, MRPL42, MSH6, MSMO1, MTM1, MYL2, NAA50, NACA, NAF1, NAP1L1, NDUFA2, NDUFA9, NHP2, NOP10,
NOP56, NPM1, NR1I4, NSUN2, NUCLEOLIN, NUP37, NUTF2, ODC1, OTX2, PABPC1, PAICS, PARK7, PCBP1, PCBP2, PCNA, PDCD5, PGAM1, PGK1, PHF10, PHGDH, PHLDA2, PIM2, PKM, PLK1, PLP2,
PLS3, PNP, PODXL, POLD1, POLR1C, POU5F1, PPA1, PPIA, PPID, PRDX1, PRIM1, PRTG, PSAT1, PSMA3, PSMB7, PTGES3, PTTG1, RAN, RANBP1, RBBP7, RBM3, RBP4, RFC4, RNF26, RNPS1,
RPA1, RPL10, RPL10A, RPL18, RPL19, RPL21, RPL22, RPL22L1, RPL26, RPL27, RPL27A, RPL3, RPL35A, RPL36AL, RPL4, RPL6, RPL7, RPL7A, RPL8, RPLP0, RPLP1, RPS12, RPS13, RPS15A, RPS2,
RPS24, RPS25, RPS26, RPS27A, RPS27L, RPS6, RRM1, RRM2, RSL1D1, RUVBL2, SALL4, SEC61G, SERBP1, SET, SHCBP1, SINHCAF, SLC16A1, SLC25A5, SLC2A1, SLC2A3, SLIRP, SMC4, SNHG4, SNRPA1, SNRPD1,
SNRPD2, SNRPE, SNU13, SNX5, SOX2, SRM, SRSF3, SRSF9, SSRP1, STOML2, SUMO1, SYCE2, TBXT, TCEAL8, TFDP1, TIMM23, TIPIN, TKT, TMEM88, TNNT2, TOMM20, TOP2A, TPI1, TRH, TRIM28,
TTR, TUBA1B, UBA2, UBC, UBE2C, UCHL3, UHRF1, UQCRC2, XPO1, YBX1, YBX3, ZIC1
